Set: Abamectin-10 mg/kg in Water-Rat-Liver-3d
Species: Rattus norvegicus
Database: Enrichr library DrugMatrix
Set type: genes differentially expressed in rat or human cells and tissues after a compound
Resource: https://ntp.niehs.nih.gov/drugmatrix/

Up-regulated or higher (263):
Abcf2, Acox1, Acsl1, Acta2, Adh1c, Adora3, Adtrp, Auh, Ahcy, Akap4, Akr1c14, Akr7a3, Alas2, Anapc2, Apcs, Apoa1, Apoa2, Apoa5, Apoe, Arhgap8, Arl1, Arl6ip5, As3mt, Asgr1, Asic3,
Atf3, Atp5f1c, Atp5mc3, Atp6v0b, Banf1, Bckdhb, Bkgd, Bola1, Btg2, C1galt1c1, C1qb, C4bpa, C4bpb, C5h1orf210, C9, Calm2, Cbs, Ccl6, Cd14, Cd63, Cdh17, Cela1, Cept1, Ces1c, Chchd3,
Clec4f, Clu, Copb2, Cops2, Cops6, Cox18, Cox7b, Cpb2, Cpn1, Cpq, Crat, Creld2, Csad, Cth, Ctsc, Cyb5a, Cyp2c11, Cyp2c6, Cyp2e1, Cyp3a23-3a1, Cyp4f6, Cyp7a1, Dapk1, Decr1, Depp1,
Dhtkd1, Dio1, Dnpep, Dpys, Dram2, Dusp11, Dusp2, Ei24, Eln, Emc10, Ephx1, Fabp7, Fads1, Fbxw5, Fcna, Fgb, Fgf9, Fmo1, Fos, G0s2, G6pc1, Gars1, Gck, Gclm, Gk,
Glod5, Got2, Grhpr, Gsta2, Gstm1, Gstp1, H1f0, Havcr1, Hikeshi, Hnrnpm, Hp, Hprt1, Hrg, Hsd17b6, Hspa8, Hspb3, Icam1, Id2, Idi1, Il1rap, Inhbe, Insig2, Isca2, Jtb, Jun,
Kat2b, Katnbl1, Kcna2, Pnp, Kmo, Kynu, Lage3, Ldhal1, Lgals8, Lipc, LOC120102456, LOC366772, Lrp11, Lrpprc, Manba, Maob, Mbl1, Mgp, Mgst1, Mmp2, Mpc1, Mrpl16, Mrpl30, Mrps5, Msmo1,
Mtarc1, Mtarc2, Mxd4, Ndufb10, Nedd8, Nfe2l2, Nfib, Nlgn2, Nr0b2, Nrep, Nt5e, Os9, Osbpl9, Osgin1, Otc, Pabir1, Pacsin2, Pcca, Pdia4, Pecr, Perp, Pgk1, Pgrmc1, Plbd1, Plg,
Plk2, Pmvk, Pon2, Popdc2, Ppp1r3c, Ppp4r3a, Prdx1, Prdx4, Prph, Psma1, Psma5, Psmb2, Psmc4, Psmd2, Psme1, Ptgr1, Pxmp2, Rab38, Rab5if, Rack1, Rbbp7, Rbm8a, Rbp1, Rdh5, Rdh7,
Retsat, RGD1309362, RGD1564906, Rida, Rnase4, Rnaset2, Rnf130, Rpl21, Rps17, Rps19, Rps3a, Rps5, Rps8, Rrp7a, Sccpdh, Sdc2, Sdf2l1, Selenop, Serpina10, Serpina3m, Serpini2, Shfl, Shmt2, Sigmar1, Slc22a7,
Slc40a1, Slc6a13, Slco2b1, Slpi, Smad5, Smim7, Sod1, Spon2, SULT1C1, Sult1e1, Sult2a1, Tacr1, Tarbp2, Tbca, Tcp1, Tgm2, Tm4sf4, Tmem14c, Tmem150a, Tmem205, Tmem97, Tspan31, Tuba1b, Tubb4b, Tyrobp,
Ugt2b15, Upb1, Uqcrh, Usp18, Vdac3, Vkorc1, Vps29, Vps51, Vtn, Ywhah, Zfp36, Zfp36l1, Zfyve21

Down-regulated or lower (337):
Aadac, Aadat, Abcb10, Abcb11, Abcc6, Abcf1, Abhd14b, Acaa1b, Acaa2, Acad8, Acadl, Acadm, Acadvl, Acly, Acox2, Acsl4, Adra1b, Afg3l2, Aifm1, Ak2, Akr1a1, Alb, Alcam, Amfr, Ammecr1l,
Ankrd13c, Aox1, Apoc1, Arf5, Arg1, Asgr2, Aspg, Tat, Atp13a1, Atp5f1d, Atp5mc1, Atp5mc2, Atp5po, Atp6ap2, Avpr1a, Azgp1, Baat, Bmp1, Bri3, Btbd1, C3, C5l1, Ca3, Calm3, Cavin3,
Cd1d1, Cd302, Cd74, Cdc50a, Cdh1, Cdip1, Cdo1, Ces1e, Cideb, Cisd1, Clpx, Cmbl, Col18a1, Col4a1, Copa, Cops9, Copz1, Cox7a2l, Cp, Cpne8, Cpt1a, Csrp1, Cstb, Cxcl1, Cycs,
Cyp1a2, Cyp2a2, Cyp51, Ddc, Ddx6, Dgat2, Diaph1, Dnaja2, Uox, Dpyd, Dus1l, Dusp7, Echs1, Eci3, Eef2, Egfr, Egln1, Eif2s1, Eif2s2, Eif3h, Eif4a1, Emc2, Emc3, Enpp2, Ephx2,
Etf1, Ethe1, F5, Fabp1, Fam98a, Fasn, Fbp1, Fcgrt, Fetub, Fmo5, Fth1, Furin, G3bp2, Gamt, Gbe1, Gc, Gch1, Gckr, Gdf15, Gdi2, Glul, Gnb1, Gne, Gnmt, Gnpnat1,
Grpel1, Gsta3, Guk1, Haao, Hacl1, Hadh, Hal, Hmga2, Hmgcs1, Hpn, Hsd17b10, Hsd17b2, HSD3B, Hspa5, Ibsp, Ipo7, Itih3, Itih4, Ivns1abp, Kdelr1, Klf9, Lamp1, Lamtor2, Larp4b, Lcat,
Ldha, Lmbrd1, LOC120101643, LOC679725, LOC685548, Lrp1, Lrpap1, Lurap1l, Lypla2, Macrod1, Mag, Manf, Map2k5, Marchf6, Mat1a, Mfn2, Mgat2, Mif, Mpp1, Mrpl11, Mrpl9, Mrps12, Mrps18a, Mrps24, Msrb1,
Mst1, Mterf4, Myh9, Napa, Ndufa10l1, Ndufa3, Ndufa5, Ndufb11, Ndufb5, Ndufb8, Ndufs7, Ndufv2, Net1, Nme1, Nme3, Nob1, Notch2, Npc2, Npm1, Nrbp2, Nubp1, Nudt4, Orm1, Pah, Papss2,
Pbld1, Pccb, Pcf11, Pck1, Pdia3, Pdia5, Pebp1, Pfdn1, Pfdn5, Pgam1, Pgls, Pigr, Pklr, Plau, Plbd2, Pmpca, Polr2i, Pon1, Ppa1, Ppif, Prkab1, Prkar2a, Proc, Prodh2, Psmb3,
Psmb7, Ptcd3, Pts, Puf60, Pxmp4, Rab11a, Rab29, Rad23b, Rarres2, Rcl1, Rdh11, Reep6, Retreg1, RGD1561181, RGD1563521, RGD1565157, RGD1565889, Rmnd5a, Rnf10, Rpl10, Rpl10a, Rpl12, Rpl18, Rpl23, Rpl35a,
Rpl39, Rpl6, Rps10, Rps11, Rps15, Rps20, Rps6, Samm50, Sar1b, Sc5d, Scarb1, Sdf4, Sdhb, Sds, Sec11a, Sec22b, Sec23b, Selenow, Sephs2, Serpina3c, Serpina3n, Serpind1, Serping1, Sert1, Sf3b2,
Slc19a2, Slc22a1, Slc22a18, Slc25a10, Slc25a30, Slc27a2, Slc37a4, Slc38a3, Slc38a4, Slc66a2, Smpd1, Snw1, Snx3, Sod2, Son, Spp2, Sptbn1, Srrm2, St3gal6, Stard10, Stat2, Stat3, Sult1a1, Swi5, Tars1,
Thbs4, Timm10, Tm9sf2, Tmbim6, Tmed10, Tmed7, Tmem223, Tmem256, Tmt1a, Tnfrsf9, Tpt1, Tram1, Trap1, Trappc13, Trim28, Tst, Ttn, Txn1, Ube2b, Ube2r2, Ubl4a, Ubqln1, Ugdh, Uhrf2, Unc5a,
Uqcrc2, Urah, Use1, Uso1, Usp3, Usp5, Vegfa, Wbp1l, Wbp2, Wdr83os, Xylb, Yipf1
